# FOXP3 OE SW780 HUMAN GSE81157 RNASEQ DOWN

Organism: Homo sapiens
Source: ChEA3 benchmark signatures
Content: genes that go down after a single transcription factor is knocked out, knocked down or overexpressed (GEO study)

Genes (244):
NPM1, TPM1, TPI1, GSTP1, CD59, PLAU, CDC20, RPL27, RPL23A, GSTM3, PSMB4, CD24, RPS27, IVL, CHCHD2, EIF5A, ALDOA, GALNT1, RPL26, ACKR3, THBS1, ACADVL, PERP, IGFBP4, TUBA1C,
TAGLN, KARS1, KRT19, TOMM20, IER3, PLK1, PPIA, AKR1C1, FN1, ZC3H12A, RPS28, RPS19, TRAF7, CDKN1A, PSMD11, UQCRC2, CCT7, FOSL2, VDAC1, GDPD3, EEF2, LMNA, PMEPA1, SYNGR2, RPL19,
RPL4, NOC2L, RPS11, TUFM, EEF1A2, CDC37, CAPG, KDM1A, RAB5C, AMIGO2, ANP32A, IL1A, RPL27A, CXCL8, RPS15, RPLP2, PFKP, SQSTM1, TUBB2A, TNS4, PSMB2, HADHA, PSMB6, KRT7, CTSC,
HAS3, CAP1, RPS7, DDX39A, PFKL, TNFRSF21, TPM4, HLA-A, RPS2P5, COX4I1, ENO1, AK2, AKR1B1, GRN, HLA-C, CTSH, RNF145, KIF1C, PSMB3, MSN, PML, SERINC2, RPL18, CLUH, DDR1,
MX1, SERPINE1, YWHAE, PRSS23, OAZ1, RPL36, HSPB1, RPL23, CCNB1, UBA1, ILF2, MT2A, CXCL1, RPS8, PSMA4, APH1A, CLTB, PGAM4, NACA, ATP5F1A, PSMD4, DSP, RPS14, EIF3C, GDI2,
RPS27A, RPLP1, AKR1C2, TGFBI, ISG15, MYBBP1A, PSMC4, LAMC2, RPL37, AP2B1, RPL13A, CD44, AQP3, PCBP1, ADGRG1, TAGLN2, RPL18A, UBA52, EPHB6, SDC1, LDHA, FURIN, RPL10A, GSTM1, RACK1,
RPL11, PSMD3, STAT6, SLC7A5, HSPA1B, LAMP1, DPYSL3, GAPDH, PFN1, UGT1A6, RPS17, PTGFRN, UPK1B, JTB, CCT5, TOX4, EIF1, IGFL1, LAMB3, SPOCK1, CAPN2, RPS18, PDLIM1, RPS5, RUVBL2,
RPL37A, PKM, FLII, PSMC3, PRDX1, SLC1A5, CSDE1, PPIB, RPL28, OLR1, RPS23, PLD3, CCT3, AUP1, RPL31, TXNIP, S100A9, YBX1, EFTUD2, RPS10, SNRPB, LAD1, TPT1, MAPK13, LCN2,
CAVIN1, HDGF, ILF3, RPL17, COL7A1, CCT4, JUP, S100A11, UBB, PIEZO1, TUBA4A, DCTN1, CDC42SE1, RBM8A, SERF2, SLC3A2, DHCR24, KRT17, CLDN1, ANXA2, VARS1, ADAR, NUDC, ARF1, PSME3,
PTBP1, HSP90AB1, KRT13, TRIM28, PHGDH, ANXA10, RPS2, EIF4A1, OAS3, PDXK, RPL8, FTH1, GSTM4, RPS15A, AKR1C3, RPLP0, RPL15, RNPS1, RPSA
